Organism: Homo sapiens
Source: Harmonizome dataset NIBR DRUG-seq U2OS MoA Box Gene Expression Profiles
Set type: drug perturbation
Association: gene-drug perturbation associations by differential expression of gene following drug perturbation
Measurement: gene expression by RNA-seq

Increased expression (7):
LSM7, GNAS, RPS4X, RPS29, APRT, RPS13, RPL35

Decreased expression (1):
- SKI (SKI proto-oncogene)

Gene set: BC-08-RC39_1uM
Dose=1uM, [(2R)-1-methyl-1-(2-phenylethyl)pyrrolidin-1-ium-2-yl]methyl 2-hydroxy-2,2-diphenylacetate, CHRM3 antagonist targeting CHRM3 (Novartis, 11418978)
Link: https://pubchem.ncbi.nlm.nih.gov/compound/11418978
